Npc1 KO mouse GSE39621 sample 2463
Mus musculus, Enrichr library Gene Perturbations from GEO

Study: GSE39621
Set type: genes differentially expressed after knockdown, knockout, mutation or overexpression of the named gene
Resource: http://www.ncbi.nlm.nih.gov/geo/

Up-regulated or higher (294):
1200015M12Rik, 1200016E24RIK, 2010003K11Rik, 2410003L11Rik, 3930401B19Rik, Abcc2, Abhd14b, Acp5, Actb, Actg1, Ahsg, Ahsp, Akr1a1, Alb, Aldoa, Anxa5, Apcs, Apoa1, Apoa2, Apoa4, Apoa5, Apobec1, Apoc4, Aprt, Asah1,
Atf3, Atp6ap2, Atp6v0c, Atp6v0d2, Atraid, Bgn, C1qa, C1qc, Ca2, Ccnd1, Cd68, Cd74, Cd9, Cdh1, Cfi, Cfl1, Chchd10, Clec7a, Clu, Cndp2, Col18a1, Cox6a1, Cox6b1, Cox7a2, Cps1,
Crip1, Cst3, Cstb, Ctsa, Ctsb, Ctsd, Ctsl, Ctss, Ctsz, Cyba, Cyp2e1, Cyp3a11, Cyp4a10, Cyp4a14, Dcn, Ddit4, Depp1, Dhcr24, Dhcr7, Crp, Dpyd, E430024C06RIK, Eef1a1, Eppk1, Erdr1x,
Ero1a, F2r, Fabp4, Fabp5, Fau, Fcgr3, Fth1, Ftl1, Gabarapl1, Gc, Gltp, Glul, Gm10268, Gm10269, Gm10335, Gm10709, Gm10923, Gm12481, Gm13363, Gm13430, Gm16374, Gm16409, GM19420, GM19558, Gm19579,
Gm3150, GM3601, Gm4076, Gm5526, Gm5805, Gm6402, Gm6788, Gpi1, Gpnmb, Gpx3, Gpx4, Grina, Grn, Gsta1, Gsta2, Gstp1, H19, H2-D1, H2-L, H2-T23, H2ac23, Hamp, Hba-a2, Hbb-b1, Hexa,
Hexb, Hint1, Hmgcs1, Hp, Hpx, Hsd17b13, Hspa8, Idh2, Idi1, Igfbp1, Igfbp2, Insig1, Itgb2, Itih3, Jund, Kng1, Krt18, Krt8, Lamp1, Lcn2, Lgals1, Lgals3, Lgmn, Lilrb4a, Lipa,
LOC100044627, LOC100503055, LOC100504949, LOC630855, Lpl, Lyz1, Lyz2, Mcl1, Mdh2, Mfge8, Mknk2, Mkrn2os, Mmp12, Morf4l2, Mpeg1, Psap, Myadm, Ndufa2, Neat1, Nfkbia, Ngp, Niban2, Nme2, Npc2, Ear2,
Nudt18, Pf4, Pfn1, Pglyrp2, Pigp, Plac8, Pld3, Plg, Plin3, Rbp4, Ppia, Ppib, Ppp2r1a, Ptma, Rbp1, Rdh9, Retreg1, Rhbg, Rhoq, Rnase4, Romo1, Rpl10a, Rpl13, Rpl13a, Rpl14,
Rpl17-ps9, Rpl18a, Rpl19, Rpl23, Rpl23a, Rpl26, Rpl27a, Rpl28, Rpl3, Rpl31-ps12, Rpl31-ps17, Rpl32, Rpl34, Rpl35, Rpl35a, Rpl36, Rpl36a, Rpl37a, Rpl37rt, Rpl38, Rpl39-ps1, Rpl4, Rpl41, Rpl6, Rpl7a,
Rplp1, Rplp2, Rps10, Rps11, Rps12, Rps14, Rps15, Rps16-ps2, Rps17, Rps18, Rps18-ps6, Rps20, Rps23, Rps24, Rps27a, Rps27rt, Rps28, Rps29, Rps5, Rps6-ps4, Rps8, Rpsa, S100a11, S100a8, S100a9,
Sat1, Scpep1, Sdcbp, Selenop, Selenow, Sgk1, Slc16a7, Slc25a39, Slc25a4, Slc38a4, Slco1a4, Acat2, Sqle, Sqstm1, Sult1c2, Tceal9, Tcp1, Tgm2, Tm4sf4, Tma7, Tmem176a, Tmem176b, Tmem86a, Tmsb4x, Tpp1,
Tpt1, Trf, Ttr, Tuba1b, Tubb5, Txn1, Tyrobp, Ubc, Uba52, Ugdh, Uqcrb, Usp18, Vat1, Vim, Wfdc17, Xist, Xylb, Ywhab, Ywhah

Down-regulated or lower (304):
0610005C13Rik, 1600025M17Rik, 9030619P08Rik, Aadac, Aass, Abat, Abcb11, Abcd3, Abhd3, Acaa1b, Acaa2, Acad11, Acadm, Acat1, Acot3, Acsl1, Acsm1, Acy3, Adh4, Adipor2, Adtrp, Afm, Agmat, Agmo, Agpat2,
Agxt, Ahcy, AI132709, AI195470, Akr1c12, Akr1c14, Akr1c6, Akr1d1, Alad, Alas1, Aldh1a1, Aldh1a7, Aldh1l1, Aldh3a2, Aldh4a1, Aldh6a1, Aldh9a1, Apon, Por, Arg1, Asgr1, Aspg, Tat, Atp5f1b, Atp5pb,
AW112010, Bbox1, BC025446, BC052688, BC089597, Bkgd, C4bp, C730036E19Rik, C8g, C9, Ca3, Cat, Cd163, Cd1d1, Cd302, Ces1c, Ces1d, Ces1f, Ces1g, Ces2a, Ces3b, Cfh, Cfhr1, Chchd2, Cmbl,
Cnbp, Crot, Scp2, Cth, Ctsh, Cyc1, Cyp27a1, Cyp2a12, Cyp2a5, Cyp2b13, Cyp2b9, Cyp2c29, Cyp2c38, Cyp2c39, Cyp2c50, Cyp2c54, Cyp2c68, Cyp2c70, Cyp2d10, Cyp2d26, Cyp2d40, Cyp2d9, Cyp2f2, Cyp2j5, Cyp3a25,
Cyp3a44, Cyp4f14, Cyp7a1, Dbi, Dcaf11, Dcxr, Dhrs1, Dhtkd1, Dio1, Dnaja1, Dolpp1, Dpys, Ebp, Ech1, Echs1, Eci2, Ehhadh, Eif4a2, Elovl5, Enpep, Ephx2, Etfa, Etfb, Etfdh, Fabp1,
Fabp2, Fam25a, Fbp1, Fdx1, Fgb, Fgg, Fgl1, Fmo1, Fmo3, G0s2, G6pc1, Gamt, Gcdh, Gchfr, Ghr, Ginm1, Gjb1, Gjb2, Glo1, Glrx5, Gls2, GM19491, Gnmt, Gsta3, Gstk1,
Gstt3, Gstz1, H2ac18, H2bc13, H2bc22, H2bc4, Haao, Hacl1, Hadh, Hagh, Hao2, Hebp1, Herpud1, Hgd, Hibadh, Hmgcs2, Hpd, Hsd11b1, Hsd17b2, Hsd17b4, Hsd17b6, Hsd3b3, Hsd3b6, Hsd3b7, Idh1,
Igf1, Inmt, Itih4, Khk, Lcat, Leap2, Lect2, Lgals9, Lifr, Lipc, LOC100048884, Maob, MARC2, Mfsd2a, Mir22hg, Mlxipl, Mmd, Mpc1, Msra, Msrb1, Mt2, Mtarc1, Mug1, Mug3-ps, Mup10,
Mup3, Mup5, Mup7, N4bp2l1, Nat8f1, Nat8f2, Ndfip1, Ndrg2, Nit2, Noct, Npc1, Nr1i3, Hrg, Nudt7, Oaf, Oaz1-ps, Orm1, Otc, Paqr9, Parp1, Pbld1, Pbld2, Pcbd1, Pecr, Pgrmc1,
Phlda1, Phyh, Pigr, Pipox, Pm20d1, Pnp, Pnp2, Pnpla7, Pomp, Pon1, Ppm1k, Ppp1r3b, Prdx6, Prodh2, Psma4, Psmb7, Pxmp2, Pygl, Qdpr, Reep6, Rgn, Rida, Rnaset2a, Saa4, Sar1b,
Sardh, Scd1, Sco2, Serpina11, Serpina1a, Serpina1b, Serpina3k, Serpina6, Serpinf1, Serping1, Shmt1, Slc10a1, Slc22a1, Slc22a30, Slc22a7, Slc25a13, Slc25a20, Slc25a47, Slc27a2, Slc27a5, Slc29a1, Slco1b2, Sqor, Srebf1, Suclg1,
Sult2a2, Sult2a8, Sult3a1, Suox, Me1, Tdo2, Tecr, Tfr2, Thrsp, Tlcd2, Tmco1, Tmprss6, Tmt1b, Ttc36, Ttpa, Ugt2a3, Ugt2b1, Ugt2b34, Ugt2b36, Ugt2b5, Ugt3a1, Ugt3a2, Uox, Upp2, Uqcrfs1,
Urah, Vkorc1, Vtn, Wfdc21
